CRCGN010_HEPG2_24H:M08
Homo sapiens, Harmonizome dataset Carcinogenome Chemical Perturbation Carcinogenicity Signatures

ditiocarb-sodium-trihydrate 19.9 um perturbation at 24 h in HEPG2 (Carcinogenome)

Set type: small molecule perturbation
Association: gene-small molecule perturbation associations by differential expression of gene following small molecule perturbation
Measurement: gene expression by L1000 assay

Increased expression (26):
AMDHD2, NUDT9, DNAJB2, CHMP6, LCN2, TIAM1, UBQLN2, IKZF1, NUP133, IKBKE, NOSIP, GATA2, TNFSF8, BAMBI, KRT12, CASP10, HEBP1, DDX42, BPHL, GALT, PGLYRP1, CEBPE, COPS7A, TXNRD1, PHKG2,
MLLT11

Decreased expression (22):
- CCNB2 (cyclin B2)
- PKIG (cAMP-dependent protein kinase inhibitor gamma)
- TM9SF3 (transmembrane 9 superfamily member 3)
- HSD17B11 (hydroxysteroid 17-beta dehydrogenase 11)
- IARS2 (isoleucyl-tRNA synthetase 2, mitochondrial)
- NT5DC2 (5'-nucleotidase domain containing 2)
- TSPAN4 (tetraspanin 4)
- ZMIZ1 (zinc finger MIZ-type containing 1)
- NRIP1 (nuclear receptor interacting protein 1)
- SNX11 (sorting nexin 11)
- DCK (deoxycytidine kinase)
- PPP2R5E (protein phosphatase 2 regulatory subunit B'epsilon)
- TLCD3A (TLC domain containing 3A)
- ATP6V1D (ATPase H+ transporting V1 subunit D)
- GNAS (GNAS complex locus)
- WASHC4 (WASH complex subunit 4)
- MAP4K4 (mitogen-activated protein kinase kinase kinase kinase 4)
- ITFG1 (integrin alpha FG-GAP repeat containing 1)
- USP6NL (USP6 N-terminal like)
- THAP11 (THAP domain containing 11)
- DSG2 (desmoglein 2)
- GET1 (guided entry of tail-anchored proteins factor 1)
